Organism: Rattus norvegicus
Source: Enrichr library DrugMatrix
Set type: genes differentially expressed in rat or human cells and tissues after a compound
Resource: https://ntp.niehs.nih.gov/drugmatrix/

Up-regulated or higher (293):
Aadat, Acaa2, Acat1, Acly, Acox2, Acp3, Acss2, Ahcy, Akr1d1, Akr7a3, Akt2, Alas1, Alb, Aldh6a1, Amfr, Ang, Ankrd13c, Aox1, Apcs, Apoa1, Apoa2, Apoa5, Arg1, As3mt, Asgr1,
Asgr2, Tat, Atp5f1a, Atp5mc1, Atp5mf, Atp5pb, Atp6v0b, Atp6v1f, Avpr1a, Baat, Bkgd, Bsg, Btf3, C1s, C5l1, Ccl22, Ccs, Cct2, Cdh17, Cdo1, Cela1, Cept1, Ces1c, Ces1e, CES5,
Cfi, Chka, Chmp5, Chpt1, Churc1, Cideb, Cisd1, Clic2, Clpx, Clta, Cmbl, Cmpk1, Comt, Cops9, Cpeb4, Cpt1a, Crym, Cth, Cyb5a, Cycs, Cyp3a23-3a1, Cyp51, Cyp7a1, Decr1, Depp1,
Dpyd, Dpys, Dram2, Ebp, Eif2s2, Eif3h, Ephx1, Ephx2, Esd, Fabp1, Fam162a, Farsb, Fbxo9, Fetub, Fmo1, Fmo3, Fmo5, Ftcd, Gabarap, Gadd45gip1, Gamt, Gc, Gch1, Gchfr, Gck,
Gclc, Gclm, Gdi2, Glul, Glyatl2, Grpel1, Gsta2, Gsta3, Guk1, Gys2, Hacl1, Hadh, Hao2, Havcr1, Hcfc1r1, Hebp1, Herpud1, Hhex, HIAT1, Hibadh, Higd2a, Hmgcr, Hmgcs1, Hnrnpk, Hnrnpm,
Hspe1, Icam1, Idi1, Inmt, Insig2, Irf2bpl, Isca2, Isyna1, Itih3, Itih4, Kdelr1, Klf15, Pnp, Lamtor2, Lamtor4, Larp4b, Lcat, Lipc, LOC366772, LOC679725, Lrp11, Lurap1l, Man1a1, Manf, Mbl1,
Mdh2, Mfsd2a, Mif, Mpc1, Mrpl41, Mrpl53, Mrps25, Mrps30, Mrps33, Msmo1, Ndfip1, Ndufa5, Ndufb7, Ndufb8, Ndufs2, Ndufs6, Ndufs7, Ninj1, Nipsnap1, Nit2, Nlgn2, Nme2, Nop10, Nr1h4, Nrep,
Nsdhl, Nudt4, Orm1, Pabir1, Paics, Park7, Pbld1, Pccb, Pck1, Pdcd6ip, Pef1, Pfdn1, Pfdn5, Pfkfb1, Pgk1, Pkdcc, Plbd2, Plg, Pls3, Pnrc1, Pold4, Pon1, Pon2, Popdc2, Ppa1,
Ppdpf, Ppp1ca, Prdx1, Prelid1, Proc, Psenen, Psma1, Psma2, Psmb4, Psmb7, Psmd2, Psmd3, Ran, Rbis, Rbp1, Rdh16, Rdh7, RGD1565157, Rida, Rnase4, Rnf128, Rnls, Rpl23, Rpl29, Rpl32,
Rpl35a, Rpl39, Rps10, Rps17, Rps20, Rpsa, Sar1b, Sc5d, Sdf2l1, Selenbp1, Selenof, Selenop, Serpina10, Serpina3m, Serpina7, Slc10a1, Slc19a2, Slc22a1, Snx2, Sod1, Sod2, Spcs3, Spp2, Src, Ssna1,
Stard10, Stard7, Stbd1, Stmp1, Stradb, Sub1, Sult1a1, SULT1C1, Sult1e1, Tarbp2, Tars1, Tbca, Tfrc, Tgoln2, Timm10, Timm8a1, Tmem135, Tmem147, Tmem205, Tmem208, Tmem223, Tmem256, Tmem9b, Tmt1a, Tob2,
Tpt1, Trappc6a, Tsc22d3, Tsku, Txn1, Ugdh, UGT1A6, Upb1, Uqcc2, Uqcrh, Usf2, Usp5, Vdac3, Vmp1, Wdr83os, Xylb, Zfp354a, Zfyve21

Down-regulated or lower (307):
Cops4, Psmc2, Laptm4b, Sertad1, Ssr3, Psmd4, Naxe, Serping1, Slc34a2, C18h18orf32, Acads, Csrp1, Psmd11, Dgat2, Sult2a1, Eif4a1, Gstt3, Lrp1, Pdia3, Gdf15, Use1, Rpl6, Adi1, Prodh2, Shmt2,
Tyrobp, Tmem176a, Acsl1, Cul3, Nfib, Hmga2, Pitpnb, Psmg1, Rpp14, Coa5, Ca3, LOC120101643, Pklr, Gjb1, Rarres2, Sephs2, Swi5, Vkorc1, Hspa8, S100a9, Kcna2, Myd88, Psme1, Ppp1r3c, Acp2,
Slc25a10, Vdac2, Rack1, S100b, Pttg1ip, Sumo3, Fahd2a, Plpp3, Abcc6, Nsun2, Tcp1, Plau, Atp5mc2, Akr1c14, Napa, Tprg1l, Cpn1, Asic3, Itm2c, Stat2, Babam2, Mrpl28, Hsd17b2, Cyp2c6, Psmc4,
Ghdc, Wbp2, Psma5, Anapc11, Adra2b, Uso1, Haao, Naxd, Acaa1b, Gls2, Atp6v1c1, RGD1561181, Mgmt, Oas1k, Rai14, Ube2b, Eef2, Mag, S100a16, Tollip, Srd5a1, Nedd8, RGD1564906, Tnfaip1, Tst,
Echdc2, Vtn, Zfp36l1, Khk, Sars1, Acadl, Fos, Fgb, Sptbn1, Phb2, Gbe1, Mgat1, Oaf, Etf1, Papss2, Hadhb, Ethe1, Serpini2, Apoe, Atf3, Calm2, Abcc2, Prkd3, Pgam1, Hrg,
Fbxw5, Nfe2l2, Rpl10, Otc, Atp5f1c, Adipor2, Dusp2, Bag3, Egfr, Cyp4f6, Capn15, Prdx4, Mtx2, Mrps35, Rbm25l1, Katnbl1, G0s2, RGD1309362, Slco1a1, Mtarc1, C4bpb, Rps19, Txnip, Sdhb, Atp5mc3,
Lman1, C9, Slc38a4, Tsc22d1, Dus1l, Serpina3c, Uox, Adh1c, Mpp1, Serf2, Cd74, Cdh1, Ldhal1, C4bpa, F10, Fbp1, Faap24, Sparc, Pecr, Ldha, Adora3, Selenow, Fcna, Csad, Bckdhb,
Scarb1, Hmgn1, Kctd6, Plk2, Pgap6, Fabp7, Eif2s1, Nit1, Cyp2c11, Plaat3, Map2k5, Dnajc15, Gars1, Hp, Cp, Hal, Urah, Glod5, Adam10, Cyp2f4, Maob, Cisd3, Smpd1, Alcam, Inhbe,
Cxcl1, Pgrmc1, Tmem14c, Gnmt, Rnaset2, Acox1, Btg2, Acsl4, Usp3, Notch2, Rab17, Pxmp4, Anapc2, Mtarc2, Hspb3, Wfdc2, Rps3a, Canx, Fasn, Mrps5, G6pc1, Vps51, Gldc, Pkig, Bag6,
RT1-Da, C3, Apoc1, Stmn1, Slpi, Phlda3, Peli1, Hsd17b6, Perp, Rps15, Ccl6, Osgin1, Urod, Dapk1, Mrfap1, Trnt1, Xpo7, Aadac, Tle5, Sigmar1, Macroh2a1, Pemt, Pdia4, Psma4, Flna,
Samm50, Rpl10a, Cox7b, Mgat4b, Dpp4, Scp2, Kat2b, Stac3, Rpl18, A2m, Fth1, Gstm1, Nomo1, Cyp17a1, Fads2, Iah1, Slc22a7, Prlr, Psmb3, Prg2, Tubb4b, LOC100125365, Jade1, Cd302, Zfp260,
Abhd2, Pacc1, Rps6, Slc25a25, Ier2, Terf2ip, Ehhadh, Cyp1a2, Eif5, Dnpep, RGD1565889, Hpn, Acy1, Serpind1, Cavin3, Atp5po, Acadm, Pld2, Pigr, Wbp1l, Ccdc47, Mrpl15, Tmed9, Rrp7a, Rbm8a,
Abcb11, Mterf4, Ddc, Arl1, Echs1, Aldh3a2, Slc7a9

Set: Bisphenol A-100 mg/kg in Corn Oil-Rat-Liver-5d
